# CPC005 A375 24H-niridazole-10.0

Organism: Homo sapiens
Source: Enrichr library LINCS L1000 Chem Pert
Set type: genes differentially expressed after treatment with a drug or compound
Resource: https://clue.io/

Up-regulated or higher (83):
- GOSR1 (golgi SNAP receptor complex member 1)
- ATP6V0A1 (ATPase H+ transporting V0 subunit a1)
- TXNRD1 (thioredoxin reductase 1)
- SFRP1 (secreted frizzled related protein 1)
- TRAM2 (translocation associated membrane protein 2)
- YME1L1 (YME1 like 1 ATPase)
- MPP3 (MAGUK p55 scaffold protein 3)
- FSD1 (fibronectin type III and SPRY domain containing 1)
- MCTP1 (multiple C2 and transmembrane domain containing 1)
- OR10J1 (olfactory receptor family 10 subfamily J member 1)
- CDC40 (cell division cycle 40)
- FOXF1 (forkhead box F1)
- IKBKB (inhibitor of nuclear factor kappa B kinase subunit beta)
- PTK2B (protein tyrosine kinase 2 beta)
- MAP4K5 (mitogen-activated protein kinase kinase kinase kinase 5)
- CLCNKB (chloride voltage-gated channel Kb)
- BIN3-IT1 (BIN3 intronic transcript 1)
- CD40 (CD40 molecule)
- KARS1 (lysyl-tRNA synthetase 1)
- CASKIN2 (CASK interacting protein 2)
- TNK2 (tyrosine kinase non receptor 2)
- PGAM1 (phosphoglycerate mutase 1)
- HAUS5 (HAUS augmin like complex subunit 5)
- CDHR1 (cadherin related family member 1)
- SYNGR3 (synaptogyrin 3)
- IGF1R (insulin like growth factor 1 receptor)
- CPD (carboxypeptidase D)
- NPR1 (natriuretic peptide receptor 1)
- KIR3DL1 (killer cell immunoglobulin like receptor, three Ig domains and long cytoplasmic tail 1)
- NRXN2 (neurexin 2)
- EXOC6B (exocyst complex component 6B)
- CYLD (CYLD lysine 63 deubiquitinase)
- SMYD3 (SET and MYND domain containing 3)
- ZNF10 (zinc finger protein 10)
- KDM3A (lysine demethylase 3A)
- PNOC (prepronociceptin)
- DYNLT3 (dynein light chain Tctex-type 3)
- LAMC3 (laminin subunit gamma 3)
- CGGBP1 (CGG triplet repeat binding protein 1)
- CCDC30 (coiled-coil domain containing 30)
- CYP2E1 (cytochrome P450 family 2 subfamily E member 1)
- CAPRIN1 (cell cycle associated protein 1)
- PPP3R1 (protein phosphatase 3 regulatory subunit B, alpha)
- FMO2 (flavin containing dimethylaniline monoxygenase 2)
- ARF6 (ARF GTPase 6)
- RRN3P1 (RRN3 pseudogene 1)
- EPM2A (EPM2A glucan phosphatase, laforin)
- DKFZP434A062 (uncharacterized LOC26102)
- RELB (RELB proto-oncogene, NF-kB subunit)
- PRKX (protein kinase cAMP-dependent X-linked catalytic subunit)
- ABCA1 (ATP binding cassette subfamily A member 1)
- ITGA4 (integrin subunit alpha 4)
- TBC1D1 (TBC1 domain family member 1)
- ST8SIA2 (ST8 alpha-N-acetyl-neuraminide alpha-2,8-sialyltransferase 2)
- ABCC6 (ATP binding cassette subfamily C member 6)
- LRPAP1 (LDL receptor related protein associated protein 1)
- DNMT1 (DNA methyltransferase 1)
- GCLC (glutamate-cysteine ligase catalytic subunit)
- CD81 (CD81 molecule)
- BNC2 (basonuclin zinc finger protein 2)
- ANK1 (ankyrin 1)
- CXCL2 (C-X-C motif chemokine ligand 2)
- EP300 (EP300 lysine acetyltransferase)
- ADRA1A (adrenoceptor alpha 1A)
- ANKRD12 (ankyrin repeat domain 12)
- CACFD1 (calcium channel flower domain containing 1)
- CFLAR (CASP8 and FADD like apoptosis regulator)
- ITGA8 (integrin subunit alpha 8)
- CLN3 (CLN3 lysosomal/endosomal transmembrane protein, battenin)
- B3GALT1 (beta-1,3-galactosyltransferase 1)
- CD163 (CD163 molecule)
- HS3ST3A1 (heparan sulfate-glucosamine 3-sulfotransferase 3A1)
- EXOSC4 (exosome component 4)
- ITGB1BP1 (integrin subunit beta 1 binding protein 1)
- PLCE1 (phospholipase C epsilon 1)
- CDC42EP1 (CDC42 effector protein 1)
- ERAP1 (endoplasmic reticulum aminopeptidase 1)
- CYP1A2 (cytochrome P450 family 1 subfamily A member 2)
- CEP76 (centrosomal protein 76)
- CEP97 (centrosomal protein 97)
- KANSL1L (KAT8 regulatory NSL complex subunit 1 like)
- APOOL (apolipoprotein O like)
- ZWINT (ZW10 interacting kinetochore protein)

Down-regulated or lower (44):
ABCA5, ARHGDIA, ARID1A, ARL3, ATXN10, B9D2, BABAM2, BAIAP2, BBIP1, BBS7, BTC, BUB1, C6orf62, CCDC85B, CD47, CDH2, CNOT3, CNOT8, CNTN2, DUSP4, DYNLL1, EPHB1, ERBIN, EVA1B, FZD1,
GP2, HSBP1, HTR5A, IFI44L, IGFBP1, IGFBP2, LILRB3, MAST2, NOL7, NTRK2, PDIA6, PGM1, PLXND1, PPIB, REX1BD, RPP38, ST3GAL5, TJP1, TOP2A
